Organism: Homo sapiens
Source: CM4AI KOLF21J CRISPRi Gene Perturbation Atlas, Harmonizome

Up-regulated genes (292):
POTEI RPS18 FAM81B MC5R ACTL6B MUSK RRAD MUC5AC WFDC13 ABCB11 LHCGR TXLNB IDI2 DGAT2L6 SIM2 DGCR6 C22orf39 ZNF648 CDH17 PUM2 PROKR2 LAIR1 NTF4 NTPCR GJA4
ZNF157 SLC16A6 TAL2 RPL7 FADS6 GPR84 TBC1D3L SLC2A2 CFAP54 SYNE3 IRF9 CTDNEP1 TKTL2 EIF1 AKR1B10 ATOH8 NTN5 COX8C CDH10 RAB27B UTS2B PSG3 TMOD4 SYNPO2 TLE5
IGFL2 TMC8 PLCZ1 GABARAPL2 KLHL6 ERAS INSM1 RORA ITGB7 CRIP1 MRC1 RELN S100B LRRC53 NOTO CD38 DESI2 LETMD1 GFI1B PRG4 INCA1 HLA-DPA1 ZC2HC1B PTGER3 PHF19
CDH11 NEUROG1 NUDT11 JAK1 GLIPR1 CLOCK KLHL41 OVOL3 GABRB3 C5AR2 HERC1 POTEJ ESYT2 PHOX2A IL17C SYTL3 PLAAT4 PSKH2 ECRG4 RPLP2 DNAJB2 MXRA5 TRIM73 TLR2 BIRC3
NEUROD1 TPPP2 ATP13A5 VSIR SLC6A2 ARL14EPL C5AR1 KRTAP5-9 ERFL CFAP74 ABCA4 RAB43 CDKN3 SLC7A13 DEFB109B LILRB4 POU3F1 IRF7 CAMK2B NPIPB7 SPDYE11 OR1R1 UBE2U MTDH ZNF536
SPON1 BTBD1 MR1 PDE7B PCDHGA9 TRPM5 SCGN DNAJB7 RAB7B ANXA9 TCEA1 SERPINA10 RPS12 CAMKK2 F11 RERGL KRT86 RPS16 DOCK11 MYEOV PRRX1 GMNC AADACL4 SLC17A6 CREB1
FBXL5 OSGIN1 ATF5 FNBP1 CCR7 TXNDC8 GJB4 RPS11 SLC6A12 ZC2HC1C GLT1D1 PARP14 ARAP2 HSPA2 NPY1R FSCN2 MYADM KRT222 PI4KA P2RY8 SQSTM1 MKI67 RPL12 ARL5C HEATR9
ZFP82 MEIOSIN CITED1 TMEM88 LACTB NT5DC4 METTL25B HDAC3 IGFL3 GABRA1 SNTN RPS19 ATP2B3 CELF6 C20orf204 POU3F2 DALRD3 MAG OR8J1 IL10RA FAM167B UBE2B SULT1A3 ANPEP C8orf74
GAGE10 CYP26B1 ZNF180 ADH1A RPSA SARS1 ITGB3 VASP SPDYE6 SMCO3 NPPC SPMIP5 TBL1X SCNN1D MYADML2 POC1B-DUSP6 KIDINS220 DAP3 CSNK1G2 PROZ PANK4 TRIB3 ASCL1 HAUS6 KCNE1
WDFY1 ADAM20 RGPD3 WNT8B FTH1 SLC51B YPEL5 IGSF5 B3GALT9 TRPM8 TMC2 CYB561D1 ATP6V0D2 IL5RA HLX MPO CNTN2 FLACC1 ABCC3 OTOF TMEM100 RBBP8NL GSTT2B DAZAP1 TMEM64
CCDC166 H4C15 TRAPPC2 CPB1 MITD1 CSAG2 FTL UPK3A DCAF11 UTS2R TSNAXIP1 TPT1 RPL10 CHST4 OR52P1 LRRC36 ARFGEF3 FAM107A EIF3B FZD9 ALDH8A1 CCN3 PAQR6 KRTAP2-3 SLC6A20
TES SDR16C5 GCGR CNTFR ZNF593OS BMP3 SCG2 RBMXL2 SLITRK1 PAGE4 ZNF98 GLYATL2 OR52H1 H3C4 TNFAIP6 EEF1A1 CEBPE

Silenced gene: TOMM22
